Organism: Homo sapiens
Source: Harmonizome dataset Tahoe Therapeutics Tahoe 100M Perturbation Atlas
Set type: drug perturbation
Association: gene-drug perturbation associations by differential expression of gene following drug perturbation
Measurement: gene expression by RNA-seq

Increased expression (100):
IGFBP3, PLOD2, AHNAK, MYH9, NAV2, TRIO, RAI14, DTNA, PHACTR1, LAMC1, ASPH, UBA6, MSN, DST, ABCA1, CANX, ANXA2, ERBIN, PTK2, ZNF841, TPD52, ANXA1, TPM3, AFF1, AKT3,
LIMCH1, NPM1, GBE1, MKI67, EPB41L2, SET, PACS1, YEATS2, HSP90B1, MAP4K4, STK4, PDIA3, UBR5, PTPN14, CXCL8, HSP90AB1, ELL2, EGFR, FNDC3B, PICALM, ADARB1, CORO1C, SMURF2, IMMP2L, PDS5B,
HIVEP2, KTN1, SMYD3, PRKDC, PBX3, NAV1, FAM219A, P4HA1, IGF2BP2, ATAD2, MACF1, PODXL, JUN, PPP1R15A, C1orf21, FMNL2, CLIC4, SIPA1L1, ERO1A, UACA, CEP250, ZNF292, KMT2C, MLLT10, UBE2E2,
HUWE1, SOD2, ZNF638, SLC2A3, PTMA, RND3, PDE10A, HSPA8, FCHSD2, GMDS, RLF, ACTR3, ANO6, ADM, TANC2, MYCBP2, MYO10, ETS1, SPTAN1, FN1, KIF13A, MED13L, MMP12, FLNB, PTPRG

Decreased expression (100):
HLA-B, MT2A, FTL, GAPDH, SERPINE1, TMSB10, MT1X, IFI6, NUCKS1, MARCKS, B2M, PFN1, SEC61A1, CTSD, LOC112694756, HLA-A, HLA-C, PHLDB2, ACTG1, RPLP2, DEK, OSMR, POSTN, YWHAB, TFPI,
RHOBTB3, SULF1, RPL23, RPL35A, HSP90AA1, GNAS, TPI1, MYL12B, S100A6, IFITM1, TUBB, TUBB4B, SLC16A3, SLC25A37, DDX5, VCL, F3, RPL37, HMGA1, ZXDC, TGFB2, EXT1, IFI27, RPS21, INTS6,
KLF7, TSC22D2, TPT1, UQCRB, NAP1L1, LMNA, C6orf62, BASP1, CAP1, IFITM3, TPM1, LUC7L3, ACTN4, TXNRD1, GANAB, SLC25A5, SEC22B, GNAI2, S100A10, RPS13, HMGB1, LAMP1, SQSTM1, RPS19, CBX3,
TRA2A, TAX1BP1, RPL11, UBE2V1, SENP5, RPL30, RAP1B, RPL28, PSMA7, NAMPT, CALM1, B4GALT1, PDE4D, SEC62, RBM25, DIAPH3, RPL37A, TBCA, NDRG1, TUBA1C, RPS24, EDF1, SFPQ, SURF4, ANKRD17

Gene set: Cloxacillin (sodium)_J82
Cloxacillin (sodium) perturbation in J82 cell line (Tahoe Therapeutics)
